Organism: Homo sapiens
Source: Enrichr library RummaGEO DrugPerturbations 2025
Set type: genes differentially expressed after treatment with a drug or compound
Resource: https://rummageo.com/

Up-regulated or higher (902):
ZNF442, PMEPA1, PTAFR, MSL3, MYOM3, MYCT1, IL6R, GOSR1, ZNF532, EIF1B, IGF2, TMPRSS9, SIRT6, SOX8, TEX10, ATP6V1C1, CPNE6, SLC10A6, HCN2, HECW2, COL4A6, YTHDC1, SLC6A8, RAB21, CDPF1,
KDM2A, UBOX5, DRAXIN, NDEL1, RNMT, ZNF646, HLX, PCARE, NDRG1, RELT, SLC19A2, ZFYVE1, MMADHC, STAT3, SLC6A3, RHBDD2, FNDC1, TYW3, LGALS8, AKR1B10, GMEB1, APP, DYRK3, HMGB2, HSPA2,
ZBTB17, ARL4D, MAP1LC3B, STIP1, MPC1L, TXNL1, MSX1, ARL6IP1, OTP, CCDC127, FREM2, PLVAP, SALL3, DNAJB6, SLC44A2, RNF150, GPC6, FBXO47, CHAC1, WFIKKN2, SLC9A1, TLX2, PTGES3, MEIS3, DLX2,
GRN, RNASEH2A, SPATA2, BAHD1, CLCN2, GPN2, MOGAT2, FER1L6, MAFB, KLHL25, SERPINE2, NXT2, CFAP65, CDHR1, KLF10, SACK1G, DAPP1, THOC6, MRPL18, DAZL, ZBED8L, CCT4, DNHD1, BNC1, CREBBP,
MLF1, ZFPM1, PRDM4, OR6B3, NAV3, DLL4, KCNJ4, DOC2B, SMOX, SCN3A, EPC1, ACBD3, PLD6, ERN1, HEXIM1, M6PR, ALAS1, HBP1, ANKRD37, ZNF79, ZNF101, FAM229A, MIMS1, MAFG, SLC34A2,
TNFRSF10D, ZIC2, CCDC117, MUL1, ACTRT3, SPHK1, ACD, ZNF213, COL26A1, SYNM, GADD45A, KHDRBS3, SOHLH1, PPID, DVL2, WHRN, NLRP9, ZNF777, CCNP, ALOX12B, HERPUD1, CHST3, PSMB1, TSC1, UAP1L1,
GZF1, LRIF1, BRIP1, PROX1, PPY, VCPIP1, ITGA7, NPTX2, PROK2, IL7R, HSD11B2, MTRF1, ADAT3, KDM5C, MKNK2, SNIP1, ATP1B1, GTF3C3, BCL11B, FAM171B, TTBK1, XBP1, RHOU, ID2, TLL2,
RAD54L2, DPYSL4, H2AZ1, IL11, MYT1, SERTAD1, CACFD1, UBB, AHSA1, CHORDC1, DEDD2, TMEM129, ZNF557, TSGA10IP, SS18L1, RLF, ZNF728, ZNF350, NHLH1, ATP6V0C, ZNF221, RNASE7, COX7A2, SLC3A2, RHPN2,
CXCL3, KLK6, LYVE1, BMP7, TTC4, SDE2, TNFRSF10B, SELENOK, HSPB1, AVL9, OTUD3, EGR1, ZSCAN10, ZFP36, TMT1B, SNX8, ANXA5, NAB2, PIM3, HSPA4L, SESN2, HSP90AA1, C4A, ZFAND6, CNBD2,
TMC4, SNX9, LTA, CTSL, SMG8, MAT1A, SBDS, E2F6, UBR2, CALY, UBR4, RBM23, SLU7, CLCN7, KLF5, STARD3NL, TCP1, TSHZ3, ZNF433, NOAZFP, SARM1, EIF5, ZNF274, DHX34, MYH3,
ULBP3, POM121C, ATXN2L, ARRDC4, SFPQ, ZBTB34, ZNF410, BTG2, TLCD2, MIDN, PSPN, TMEM183A, HAND1, ABHD4, PLEKHB2, FXR1, NOP58, ASNS, MCOLN1, ARC, TAFA4, SFMBT2, PRR18, ZNF844, TBX2,
GTF2A2, EIF1, PIP5K1A, BEND4, E2F7, TLE4, PLAGL2, ZNF275, HLA-G, FBXO10, CLCF1, RSL24D1, TAX1BP1, WBP2, ATXN7L2, C1D, RCE1, CHRM1, RAB5C, STX3, CYLD, HSPB8, MYCL, ZNF560, VEGFA,
GCNA, PARD6G, GABRE, NGFR, LTAP1, EIF1AD, RASL11A, PRICKLE2, PSMC6, TRIM26, EGR3, RBM33, AKT1S1, ATP2B3, HMGCS1, SUGT1, OMP, SFTPA2, RASD1, ZNF761, SCUBE2, SPINDOC, FYB1, ZNF384, H3C13,
TMBIM6, KCNF1, ATP6V1D, ZFAND2A, LGR5, AAR2, RRN3, SAMD11, CCDC93, HSP90AB1, SLC6A13, NECTIN4, NFKBIZ, PPP2CA, GAST, SPRING1, LCK, FAM222A, AKAP8L, MRPS6, BCL10, TNFSF9, ZNF791, DNTTIP2, FASN,
RIOK3, CXCR1, CDK5R1, DNAJA4, BUD31, AMMECR1L, NR4A1, RPS13, WASHC2A, FBRS, CUX2, SRP68, TULP2, DNAJC7, RCAN1, KCTD10, CASP4, PCF11, CBFA2T3, SNX3, RIOK2, FSCN3, ZNF461, SPATS2L, DUSP16,
MRNIP, RHEB, PLEKHA3, TTC24, CTSD, CPAMD8, MTCH1, SUPT6H, MORF4L2, FOS, PITHD1, RAI2, ZCCHC14, INPP4B, GMNN, HSPD1, MGAM2, HAUS2, HCFC1R1, GDF15, TP53INP2, IP6K1, SLC26A3, DDN, BTLA,
SDC4, DUSP10, DNAJA2, ARMCX1, ENTPD7, PRDM2, POLR2H, HSPA8, ZNF44, REPS1, RAMAC, DLGAP1, MKRN1, TBC1D15, POLR2C, CRABP1, CHMP1B, WDR81, COQ8A, FKBP1A, NHERF1, SEC24D, DYNLL1, CDYL2, ID4,
CASS4, SUPV3L1, PKNOX1, GPR157, GJA3, SRXN1, PPP1R3C, CIRSR, ADGRF4, RBM22, SARAF, LAMP1, ZNF473, MGLL, PLCD1, PSMD14, ZNF200, TENT5A, CRYBA4, SQSTM1, SLTM, H3-3B, JMJD6, SLC38A1, TARS1,
FCAMR, GLUL, USP19, HCCS, SLC6A12, VPS37B, TPD52L2, TLK2, CBLL1, TFIP11, TPT1, ZNF701, KLF4, KCP, CCDC77, PPP1R10, ELOVL3, CWC25, DHRS2, FAM177B, PPP1R15A, HOXA1, FBXO8, SMCR8, PTGER3,
TRIB1, ERICH3, LITAF, ZNF841, LOC102724428, ZNF622, CCT8, TBPL1, HSPH1, YTHDF3, MRPL10, PGBD5, ETV3, SLC36A1, ATP6V1E1, ZNF721, DSCAM, TFAP2A, INTS12, IL18RAP, DNAJB1, PRDX5, CPEB4, TCEAL9, FBXO32,
NRIP3, GHITM, EVPLL, SERPINH1, ATP6V0D1, FBXO33, SERPINB8, MEF2D, PGF, ZSCAN20, ZNF778, MROH6, VPS37D, MUC4, RAB7A, TNF, ZNF317, BANP, CHRNA4, CARMIL3, B2M, CTRB1, CPSF7, SCN4A, SDCBP,
SAMD4B, FCGR2A, LTO1, SON, SNAPC1, PTPRR, MUC12, SRGN, NCKAP1L, VSTM1, EPHA8, LATS2, TMEM126A, EAPP, BRD2, KIF1B, OLFM1, SLC25A25, LRRC4, TBX3, BAG3, GCGR, FOLR3, BLOC1S2, FOSB,
KDSR, ASB2, RBSN, SLBP, ZNF627, USP22, UTP25, DUSP15, SART3, TADA2B, VASN, RBM15, TMPRSS4, PER2, PSMB2, BCL6, GABRR2, ZBTB43, RSRC2, TRA2A, NUDC, OSGIN1, MSTN, CSRNP2, SLC7A5,
EIF4A3, GPATCH3, HTR4, SLC2A5, KLHL15, HMGN2, IFITM10, CNNM4, PARP12, DUSP2, TRIB3, VPS37A, MRPL44, ISX, PARVG, RNF4, PSMC4, SMURF1, ELF4, EAF1, DEFB124, POLG2, OPRD1, PERCC1, ZNF697,
CDKN2AIP, FMR1, BHLHE40, DUSP5, YKT6, TSC22D1, ITGA10, RBM24, CEBPB, RBM38, OTUD7B, MYLIP, NR1D1, ANXA10, CRYAB, LY6G6C, KLHL21, MAFF, CCNK, VHLL, FKBP4, KDM3A, INSYN2A, BRD4, GATA5,
ARSH, OSGIN2, SLC25A17, GARS1, OTUD1, NOCT, ANXA1, TPPP, DRC5, SLC16A14, PLA2G12B, ATF3, ATG14, FAM149A, AQP3, ANKRD10, HINFP, ETS2, PPP2CB, UBFD1, TAF7, ATP6V1H, ASTL, RAB39B, TUBB3,
DUSP8, SLC25A34, GTF2B, DAZAP2, GSTO2, FBXO30, AP5Z1, ZNF746, SLC25A33, FBXL14, PSAT1, ASGR2, TNFAIP2, GPCPD1, HSPA4, TBP, MBOAT7, MYO5B, DDOST, DUSP14, C1orf52, HIVEP2, RBM14-RBM4, VPS18, FLCN,
HECA, IER5, SOD1, SYF2, CENATAC, IDH3B, NXF1, MLKL, DNAJA1, PPP3R1, PSMC1, RPN1, ANTXR2, CCDC9, UBE2Q1, TRA2B, SAP18, CD300LB, TUBA4A, SPTY2D1, ATG3, PYDC1, RGS2, GUCA1B, APOB,
POM121, TERF2IP, PLEKHO1, TCF15, PIP4P1, FCGR2C, CALB2, ULBP1, YWHAG, COLEC11, HMMR, ST13, KIF21A, HSD17B4, TSPYL2, KAT5, SOWAHA, HSPE1, DDX18, ARID3A, ZBED1, SERTAD2, GJA8, SENP1, RNF185,
DDIT3, SLC25A21, MXD1, CNST, DHX38, ACVR1, PSMD3, WHAMM, ATP6V1G1, GADD45G, NEB, CRYM, ATP6V0B, PLAUR, RTL5, GATA2, LEFTY1, SRP19, ULBP2, NPC1, CBX4, TXN2, PTGS2, MBD6, SMIM29,
FICD, GATA3, SRC, SLC16A6, KLHL38, KDF1, EIF2S2, SURF4, ADAMTSL4, FOXC1, PLRG1, SIPA1L2, MED18, DAD1, RNF44, MEFV, SETD1B, SPART, FOSL1, TAGLN3, GSTO1, SOCS3, C3orf52, ADAM32, AKAP17A,
KCMF1, HES6, PRNP, GTPBP4, CLU, RRAGC, MEX3B, TPRG1L, TRIM9, PTHLH, PFKFB3, ZNF804A, DYRK1A, FUBP3, BTG1, FLNC, ATP6V1B2, DUSP12, TSHZ1, KCTD5, MICB, ZFAND5, RSRP1, GNPDA1, XPO1,
MIER3, MAST3, RAB31, TPRX1, KBTBD8, TMEM70, METRNL, SNAI1, CCT6A, HMCN2, PAPPA2, SIAH2, ELOA2, GRIA3, TNN, SNAP23, SLC38A7, COL7A1, STK40, CLDN14, UTS2R, TRIM4, RFPL4B, TSKU, FZD5,
WNT1, ALDH1A2, CRY1, TACC3, HSD17B3, PBX3, OSBP, ZNRF3, ARRDC3, FAM53C, FAF2, GOLGA6B, UNC5B, WNT2, CFP, ABT1, ABL2, RIPOR1, MAD2L1BP, HTRA3, YRDC, TNK1, POLR2A, HSPA1L, ADM,
TLE3, CSRNP1, PSMD1, MUC5AC, SCML1, MED31, OSER1, KDM6B, FITM1, SNRPB2, SP2, CCDC63, RYBP, AKIRIN2, ITM2C, UBALD2, BTG3, PSMC2, BRF2, VAV3, PHYH, NHS, WNT6, TNPO3, ZBTB2,
CLEC1B, ZNF596, TLR10, TECR, RIPPLY1, USP38, SCAF4, GCC1, COPS8, CCT2, NPC2, LONP1, ATF7IP2, CCDC59, NUDT16, ADIPOR1, HIKESHI, CACYBP, PSMD7, VWA3A, SHISAL1, C11orf96, RBBP6, SEC24A, MED26,
MAP2K3, HSPA9

Down-regulated or lower (1203):
LMNB1 C8orf82 ARHGAP22 SH2D3C KLF16 IAH1 KANSL1 THBS2 PCYOX1L CMTM3 SNX1 AP2A1 ABCC1 NXN PACS2 TRIM27 CFLAR NDST1 CDC42SE2 SVIL ATXN10 IER3 TRAPPC4 EID1 DHX57
STRIP1 PRKCSH CAV1 RNF144B BCR KNOP1 ATRN KIAA1549L TRMT1L MEIS2 SPPL2A SND1 TNS3 R3HDM2 LFNG PACSIN3 BET1L PCNA RBBP4 ZNF76 AJUBA TTLL1 SCD5 CACNG6 ALDH1A1
GFOD1 XRCC2 XXYLT1 ERLEC1 JCAD NUP160 ZNF462 KLF13 CTIF SMAD6 PTPRA ZC3H7B MGARP NUAK1 ERBB2 GPHN CEP152 CASP10 KSR1 ALDH1B1 SYNJ2 FAM43A MIS18BP1 APEX2 TEAD2
ANAPC1 DBN1 FAM120B ZBTB47 BAHCC1 ARSJ PRORP TECPR2 TCF7L2 S1PR1 MIDEAS PRICKLE1 ATF7 KIF23 GIMAP6 HGH1 NRP2 SIPA1L3 CDC42BPB AREL1 GLT8D1 MED22 MAST4 SOX18 THADA
FOSL2 SCD ELAC2 RPUSD4 UCK2 CXCL12 UBQLN4 PSIP1 CLDN5 RIN2 ADAM23 ARMC6 CDK2 PODXL CHMP6 CD9 TECPR1 CNTLN PRMT6 SLFN11 WDR59 TRANK1 TSPAN5 IRF2BPL PDE6D
DPYSL3 CTPS1 CLMP FKBP15 SCARF1 MAML3 MYO10 WIPI1 PHLDB2 FBH1 FZD8 SYNC SMAD3 WDR11 CDC42EP3 PBX2 UBE2D4 NAV1 ZNF346 SMIM12 IL6 ADCY4 ARMCX2 CDCA7 ARHGAP23
NF2 TUBA1A ZNF608 A4GALT SETD6 SHE OPN3 IARS1 LRP5 PDGFC EIF2AK4 MVK IRGQ OXA1L NANOS3 TNS1 SMG6 PALMD RBMS2 PLCB3 FZD4 FBXL5 CAND1 PGPEP1 OSBPL9
CNKSR3 MAP4K4 MYOF ACACA ANGEL1 MTHFD1L NUDT4 FRMD4A NHSL2 GTF3C1 CAVIN2 PRKCE TBL1X EXTL3 MARCKS GRK5 TRAPPC12 NNMT SULF1 FOXC2 MATCAP1 SH3D19 KPNA2 TSPYL4 DLG1
ENG SUOX LMBR1 POLD3 CYP27A1 URB2 ARHGAP24 SSBP3 VARS1 GCNT1 EHD2 AKAP13 GTF3C2 ZDHHC14 DFFA ZNF827 ORAI2 SMC3 CPA4 CGNL1 UACA SHISA3 MAP2K5 CCN2 EXOSC6
KLHDC2 CYTH1 DGKA CDC6 SNRK MRTFB LRRC14 ANKMY1 H6PD ATP2B4 CRMP1 HDAC7 OAS3 MTFR1L BMP4 NMT2 GBGT1 CNOT12 INSYN2B AGPAT3 MANSC1 DGLUCY ERCC6 SYNCRIP NUDT18
NCK1 LAMA4 RALB KLHL9 DUSP18 COA1 YWHAH YEATS2 MB21D2 MKI67 GLG1 PEX11B SLX4 SCFD2 SLC35C1 PCDH7 LZTR1 CTDSPL DARS2 MBTPS2 AMIGO2 POLR1A MRPS27 UHRF1 SOX4
KATNIP DEPP1 IRF2BP2 NUMB RPS6KA2 PPIL2 CNDP2 WFS1 TNFRSF1B FUT8 MYH9 FAM171A1 MYO1D CABIN1 RSBN1L LDAH TSPAN14 TRIM5 BMP6 SEPTIN6 MOV10L1 EVA1C RRP36 SLC38A10 NOA1
TGIF2 FAM120C SLC20A1 PAQR7 ATP13A2 TCIM INPP5D ARAP1 EXOC7 MCM4 SCMH1 JAG2 UNG RFX5 FAM193A SYNGAP1 RGS4 ITPR3 CD93 PWP2 MID2 ASB1 PAGR1 CDH11 EPN2
ITGB3 TMPO ZNF33B L3MBTL2 LPAR6 AHNAK2 HES2 KCNK6 FYCO1 PDGFB FLNB MCM3 RBFOX2 ANK3 MCM6 TMEM50B GIT2 GPR161 CAMTA2 UAP1 PGP DNAJC9 HNRNPA3 KIF13B GCN1
PALS2 FANCC SPTBN1 ATPAF1 ST6GAL1 WDR6 ZDHHC5 HERC2 RBFA CTCF TIMM10B RNASE12 EPHB4 CDH5 DDIT4 PNMA2 RSPRY1 ALS2CL CC2D1B PLEKHG2 ERG LYL1 ST3GAL1 HEATR3 AMACR
ZFP90 LAMB1 TOX CD200 MARCKSL1 SHROOM4 DOCK9 CBX2 SHB ANKS1A LRIG3 NDE1 SLC25A37 NDST2 TSPAN18 FYN GLI4 MALL ITGB4 KLF9 PGRMC2 COLGALT1 CHAF1A TTLL12 PRSS23
KIAA0753 TCHP MECOM L3HYPDH CCNY GOLIM4 TGFB2 FGD5 DPYSL2 TIA1 TLE1 HEMK1 BLTP2 NACAD ZNF22 PIGU PRXL2B USP40 SF3B3 CASKIN2 RAB40B MAPK14 RHOBTB1 KAT14 P3H4
ELMO1 C6orf47 BRD3 KDM3B ANKRD50 TNS2 AGO1 NREP RHOB GEMIN8 TBC1D16 SRPK1 QRICH1 ALDH18A1 ALPK3 RXRA CENPB TGFBR2 GRB2 DNMT1 PKP2 CHST14 INSIG2 CTBP2 HAUS1
SCO1 PLEC TTC7A GDF6 PHETA2 EXT1 DOP1A EPB41L4A PNMA1 RASSF3 SPAAR TRIOBP CEP89 ZFP62 RASIP1 AREG NAPEPLD PEX2 EVI5 SEC14L1 NRSN2 TEX2 VCAM1 TMTC2 RAB5B
MLXIP PLXNA1 NOD1 RFLNA NFATC4 ABCC10 PLK2 GBP1 LETM1 ADA ARID1B SSBP2 PMPCA NSD3 OAS1 ZNF775 RBMS3 LUZP1 RFC2 C1QTNF6 ZMYM3 BCL2L1 PRKCA NEK9 RASSF7
BLOC1S5 CAPRIN2 DAPK1 LRRC20 EMP1 COQ9 DKC1 PIK3C2B NFIA TMEM44 XYLT2 LDLRAP1 TIPE1 EVL CEP192 LIX1L NNT ADARB1 MYH10 RTL6 ARHGEF3 AFAP1 MRPS26 ADRA1B MRPL17
EXOC6 STAT1 MED14 DOK4 QTMAN IQSEC1 FDFT1 ZBTB4 DLC1 ZNF609 NIF3L1 FLT1 PTGER4 CCDC85A ART4 NSD1 SLC25A20 NES PIP4K2B MTHFD1 POLR3H NACC2 RPS10-NUDT3 UBAC2 NSD2
ELP6 FHOD1 LARP1 TANC1 SLC33A1 MORN4 XRRA1 P2RY2 HJURP PDCD1LG2 HGSNAT FASTKD2 CRIM1 MCMBP TELO2 FNBP1 BOK AXL BCL6B OSBPL5 DIPK1B LDB2 CDC42BPA VCL SNX25
ADGRA3 DIS3L2 STRADA RMI2 GPRC5A GIGYF2 ARF3 LIPG SPRY2 ZMYND8 SH3BP4 HELLS PTP4A2 NR2F1 ARMC9 CNTN3 EDN1 FARS2 PNPO ACOT9 CDCA7L PAQR4 ZNF521 BBS2 ARAP3
MOV10 CTNNB1 GART THBD CCND1 SLC39A11 NSF SMIM10L1 KNTC1 TTC31 GBA2 PECAM1 OGDH DYSF MRPS16 KDR CHPF2 ACTR1A CALHM2 KIAA1671 DDX19A GEMIN5 JRK CHURC1-FNTB HTR1D
MTUS1 MYO1E MAP7D3 TMEM203 SLC40A1 NXPE3 SPG11 URB1 MAVS GNL3L TRAM2 IQCJ-SCHIP1 MSH6 FBXW2 RABGAP1L ST3GAL2 ACVRL1 PATZ1 NRP1 AARS2 RNF41 DCTPP1 ARHGAP35 PLSCR1 HHIP
ITPRIPL2 ACTN1 TIMP2 TBC1D9 SH3RF3 TXNDC5 ARHGAP18 PRKX ANAPC7 MTCL1 TNFSF18 C1orf216 GOLGB1 NSUN4 EEF2K IWS1 MAPRE2 RAB3D SCN8A RIC1 CCDC9B CLSPN FNBP1L LDLR TATDN2
CSNK1G2 SRGAP2 SEMA6C ALDH1A3 ETAA1 COPB2 DNMBP RASAL2 PLAU DOCK5 TAOK2 EXOC4 ADAT2 DMD PRR15 KANK2 VGLL4 SLC8B1 SORBS2 MLLT1 GIMAP8 EHMT1 FOCAD ATIC ITSN1
GNA14 ZFPM2 NLN PPP1R16B MGAT5 RBM12 LMAN2L THSD1 LIMA1 PDHB CDH2 GFOD2 RRS1 RBBP7 PTPRB XPO5 PARD3 TCEANC2 DDX42 FLAD1 ITGA6 TBC1D1 THSD4 TNFRSF21 POLR3B
MAPKAP1 ASAP2 CITED4 AGK SHROOM3 CCDC88C CLUH FBXO21 IFT140 EXOC6B PLD2 TTC7B MIPEP TOMM40 IKBKE TNIK PDE3A YLPM1 PIEZO2 DNAAF9 ANP32A SMARCC1 PPIL1 GALNT10 PDS5B
TANGO6 GATD1 PPFIBP2 RMDN1 NOVA2 ACLY NYNRIN TLN1 ZNF512B POLRMT EEF2KMT BZW2 B3GALT6 AFG2A RUVBL1 KLHL22 TICRR SHANK3 PUM3 PLCD3 TP53RK LYPD1 TRIM44 MOGS GIMAP2
PLXNA2 POFUT1 TPM1 LSM2 CACNB3 SH3BP2 LXN CEP63 APBB2 BDNF PITPNM3 EIF4G3 MTR TBC1D2B RHOT1 KANK1 C1orf115 SOX7 NISCH TTI1 ZNF544 XPO7 NAA15 NFIX RAD51D
RPTOR ZHX3 SEL1L3 EOLA1 ZMIZ1 VASH1 DTL TEK RGS3 ARL10 CMIP AFAP1L1 MMRN2 FAAP100 GTF2F2 SPECC1L HERC1 TRPC4AP SIK3 TRIB2 CUEDC1 DPEP3 CTNND1 FLII CD34
MAGED1 CAMKK2 BTRC MAT2A MLEC PTPN18 COL1A2 EMC2 ZNF526 ASAP3 JPT2 NOLC1 PIP5K1C RIOX2 PHLDB1 TK2 FBLIM1 CNTNAP3 CDK17 NUDCD3 EXD2 HTR1B C14orf119 SLC25A35 FOXO1
ZBED5 CTDSP1 PITRM1 GJA5 MAP4 DGCR2 ANKFY1 FAM20C GIMAP7 DHRS3 SLC38A12 WDR27 GNB1L DCHS1 RNF20 PRKCH FAM107B ZNF589 TUG1 SEPTIN8 PWP1 B4GALT1 PFAS PKP4 EPB41L1
GRAMD1A ERCC2 GPRC5B TAF15 DOLK KDM4B PRKD3 CALM2 MN1 TUBB RGS12 DHX32 INPP4A TOM1L2 POTEF TRAK1 EHD1 IVNS1ABP NCAPD2 SLC23A1 SNPH ARHGEF7 PIAS3 CIBAR1 ERC1
SCRN1 EML1 TTC23 MMAB MYC ECI2 KPNB1 KDM1A STAU1 MTOR SNCA SUFU CORO1C ACO1 TUBGCP5 SCLT1 PTGIS ATXN1 BBS10 SH2B3 MAGI3 TCAF2 LTBP1 SMG9 PAICS
TLR4 PHLPP1 PPP4R1 VIM GORASP1 SLC35F2 C6orf89 RFTN1 IFI44 UNK GJA1 RHOJ CTNNBIP1 LRIG1 CSTF2T TPK1 MCL1 NOP9 TIMCC FANCE FBXO42 PRRC2B FLNA TMEM177 GRWD1
PUS3 ETV6 KIF7 MTIF3 MPRIP WDR48 NUMA1 BTN3A1 ZNRF1 PPM1F TMCC1 DENND3 WDR35 ZNF785 SQLE EXOSC2 ANKRD1 FAABTP CLEC14A SLC7A14 PUDP SPG7 HEY2 BMX RASA3
GRAMD4 STC2 CAMK2G FTO TMEM37 UHRF2 ENTPD6 BLCAP NLK PCDH10 ATP8B1 RIMKLB DCAF16 ARHGEF10 APLN KIF3B MAP3K5 PARP4 GMPR2 VAV2 VCAN HIF1A IVD TCF19 CARD10
PLPP6 EVA1A UBL4A DCBLD1 FILIP1L TMCO4 CTC1 ADH5 USP25 DIS3L SH3PXD2B AP2B1 SCARA3 AKT2 GRB10 MICAL2 SMURF2 PARN THBS1 RIPK3 BAZ1A SLC25A13 MCC FBN1 INAFM2
ARHGEF15 RALGAPA2 YARS2 CREB3L2 ABHD10 PPP3CA CCDC71L SIRAL1 FAM111B SOX12 CABLES1 KIF18B PTK2 GPBP1L1 MDC1 TNFSF10 RBM5 TCAF1 MAD1L1 SLC1A1 CAPN2 KLC1 FIRRM RTL10 PAPSS1
RANBP6 KBTBD6 DAB2 TNFRSF1A KLHL13 KIRREL1 BCAR3 PTPRJ MAML2 ATP8B2 MAP3K4 MCM7 GDF7 CYBC1 FAM168A NTN4 NUDT3 CYB561 TMCC3 AKR1B10 PBX1 CPT1A CBY1 PNPT1 TBC1D2
LRRC32 GALNT11 SLC25A29 IL4R ENC1 SLC2A10 TTC27 KCTD12 NCOR1 GDF11 NBR1 LRATD2 ADAMTS4 MARCHF4 CPNE5 PSMD5 CKAP5 PLXND1 TTC28 TP53BP1 LARS2 KIAA0319L TRIM65 UNC13B SLC35E2B
GPX8 NEK6 SRSF2 UBP1 AP4M1 BCL3 NDUFS1 ATXN7L3B MBD5 PPM1H NOL4L C1orf21 SLC19A1 APEX1 ZSCAN26 LGR4 IKBKB SBF2 BRD3OS TRIM56 GDPD5 SYNPO TBC1D5 HNRNPR USP28
GTF2I FAM114A1 KRTAP11-1 SNX33 GIMAP1 TMEM164 RNF121 ZER1 CDC16 SHC3 DZIP1 AP3M1 TFDP2 TAL1 TAX1BP3 SMARCA4 DCUN1D4 FLRT2 ATF6 MCTP1 ZFYVE28 DYNC1I2 PML SMC6 PIK3R2
H1-0 SERBP1 DLGAP4 TGFB1 VEPH1 FAM111A CRTAC1 ARHGEF17 KRT80 EHD4 FAM124B HIVEP1 PIK3IP1 GOT2 PTX3 GLCE IARS2 CDT1 PARP9 NIBAN2 DOCK1 ADAM19 STK32B BRF1 ARRB1
MARVELD1 MMP14 NRG1 PSME3 EXOSC10 DNMT3A FCHSD2 SHLD2 ARHGEF28 CADPS2 INKA1 SRSF8 ABR PLXNA4 IFNGR2 PLEKHJ1 ACOD1 AHNAK GJA4 INF2 RRAGA AKAP1 AGPAT4 TBC1D25 PXDN
ARHGAP29 ADAR HEG1

Gene list: GSE77108 6 V 2 SAHA HUMAN
Study: GSE77108
